GSE199541_2_v_4_mbd2_mouse
Mus musculus (genes given as human orthologs), Harmonizome dataset RummaGEO Gene Perturbation Signatures

wt es derived neural progenitor cells wild type neuronal vs mbd2afl es derived neural progenitor cells mbd3 ko + mbd2a neuronal (RummaGEO, )

Study: GSE199541
Link: https://rummageo.com/term-search?q=GSE199541
Set type: gene perturbation
Association: gene-gene perturbation associations by differential expression of genes across RNA-seq samples from NCBI GEO
Measurement: gene expression by RNA-seq

Increased expression (379):
AARS1, ABHD4, ACAD10, ACAD11, ACOT11, ACTN1, ADAM15, ADAM17, ADGRD1, ADRB2, AEN, AGPAT3, AK3, AKAP1, ALDH4A1, ALS2, ALS2CL, ANGPTL8, ANXA6, AP1B1, AP5B1, APBA3, APLF, APOBEC3H, ARAP2,
ARFGEF3, ARHGEF1, ATL3, BCAM, BCLAF3, BEND4, BTBD19, C5orf22, CALHM2, CAPN5, CAPSL, CARMIL1, CAVIN1, CBX7, CC2D1A, CC2D1B, CCDC102A, CCDC141, CCDC3, CCDC71, CCDC88B, CCDC92B, CD2AP, CDC42BPG, CDH24,
CDKL2, CENPT, CEP164, CFAP44, CGN, CHD5, CHMP4C, CHRNB1, CIB3, CILP2, CLPTM1, CMTM6, CNOT11, CNPY3, COBL, COL16A1, CPT1C, CRACR2B, CTC1, CTCFL, CTNNA1, CUL4B, DAG1, DAPP1, DCAF4,
DDX43, DENND1C, DENND3, DGKA, DHX16, DIAPH3, DLG1, DNAJC13, DOCK9, DPYS, DQX1, DTNB, DUSP3, DYRK4, EDEM1, EFR3A, EHD4, EML2, ERAP1, ERF, ESCO1, ESPNL, EVA1B, EXOC4, FADS3,
FAM161A, FAM169A, FAM234A, FAM43A, FCSK, FEV, FHOD1, FMNL1, FRMD8, FRRS1, FURIN, FXYD1, GAB1, GABPB2, GAS2L1, GATAD2A, GBGT1, GDF15, GFRA3, GGCX, GHDC, GPRC5C, GPRIN3, GRAMD1B, GRB14,
GREB1L, GRN, GSDMD, GTSE1, HCK, HELZ2, HERC3, HEXIM1, HIP1R, HR, HS1BP3, HSPA4, HVCN1, ILRUN, INPP5D, INPP5J, INTS3, IQGAP1, ITPK1, ITSN2, JADE1, JAK3, KANK2, KANK4, KAT2B,
KCND1, KCNT1, KCTD6, KEAP1, KHDC3L, KIF1C, KIFC3, KLF16, KLF9, KLHDC7A, KLHL26, KLHL42, KRT34, KRTCAP3, L3MBTL2, LAMA3, LAMA5, LIF, LIMA1, LLGL2, LPAR2, LPIN3, LXN, MAB21L4, MALL,
MAN2A1, MAN2C1, MAP3K3, MAP3K5, MAPK14, MARCHF7, MBOAT7, MCL1, MDM2, MLEC, MSANTD5, MTF1, MTMR12, MTNAP1, MUC4, MVP, MYADM, MYH7B, MYO7A, MYOF, MYRIP, NACC2, NAGPA, NCLN, NECTIN2,
NFKB2, NHSL3, NID2, NOL9, NOX4, NPTN, NPTX2, NR1H3, NRG4, NT5C1B, NUFIP2, OBSL1, OGDH, OGFOD1, ORAI3, OSBPL10, PACSIN1, PALM3, PARP4, PAWR, PDE4A, PDK4, PEAR1, PERP, PHAF1,
PIERCE1, PIEZO1, PIGO, PIP4K2C, PLBD2, PLEKHA7, PLEKHG3, PLIN2, PLIN5, PLTP, PNPLA2, PNPLA7, POLDIP3, POLG, POLK, PPEF1, PPP1R15A, PPP2R5A, PRR35, PRRG4, PRRT3, PTBP3, PTPN3, PURA, RAB12,
RALBP1, RASGEF1A, RBM19, RBMS1, REPS2, REST, RHBDF2, RHOG, RIMKLA, RNF125, RNF19B, RNF6, ROGDI, RPS6KA4, RPTN, RYBP, SAMD7, SBNO2, SEC31A, SEC61A1, SEC62, SEMA3B, SEMA4F, SESN2, SFT2D2,
SH3BGRL2, SH3BP1, SH3D19, SHC1, SIGLEC15, SIK1, SLC12A4, SLC16A9, SLC1A5, SLC20A2, SLC25A28, SLC25A42, SLC27A2, SLC27A3, SLC2A5, SLC35D2, SLC44A1, SLC45A4, SLC49A3, SLC50A1, SLC52A3, SLC66A3, SLC75A1, SMARCD2, SMPD4,
SND1, SOD3, SOHLH1, SOWAHB, SPRED2, SPTBN5, SRD5A3, STEAP4, SUPT5H, SYCP2, SYDE2, SYNE3, SYNE4, TAGLN, TAPBP, TARM1, TATDN2, TBC1D2, TBC1D8, TCFL5, TCHH, TCIRG1, TEAD4, TEP1, TEX10,
TEX15, TFCP2L1, TFF1, THBS4, TIMELESS, TINAG, TJP2, TLE2, TLN1, TMEM102, TMEM150A, TMEM200B, TMEM214, TMEM248, TMEM87A, TMEM88, TMTC1, TNFAIP1, TNFRSF10B, TNFRSF1B, TNIP1, TONSL, TOP3B, TP53INP1, TRAF7,
TRIM26, TRIM71, TSPAN9, TYK2, UPF3A, URB2, USP48, VWCE, WASF2, WDR1, WDR45, WDR62, WTIP, XK, XPNPEP3, XYLB, ZBTB11, ZBTB38, ZDHHC18, ZDHHC2, ZFP90, ZKSCAN7, ZMPSTE24, ZMYM3, ZNF518A,
ZNF598, ZNF839, ZNF853, ZSCAN10

Decreased expression (481):
ABCD2, ACLY, ACOT7, ACSL3, ACTR10, ACTR1A, ADAMTS20, ADGRB1, ADGRL4, AGBL4, AIG1, AKIRIN2, ALDH18A1, ANGPTL1, ANKFN1, ANKRA2, ANTKMT, AP3S1, APBA2, APOLD1, ARB2A, ARL2BP, ARL3, ARMC10, ASB13,
ASCL1, B3GAT3, B4GALT7, BBS7, BCAN, BCL7A, BEX2, BLACAT1, BOC, BPGM, BRCC3, BTBD17, BTF3L4, BZW2, C15orf61, C17orf100, C17orf75, C19orf38, CA11, CALB2, CAMK4, CASP3, CCAR2, CCDC174, CCDC187,
CCDC39, CD93, CDC25B, CDH18, CDH22, CDH4, CDK2AP1, CDK5, CDK5R2, CEP41, CFAP210, CFAP410, CFAP68, CFAP97D2, CFL1, CKB, CLCN1, CLDND1, CLEC11A, CLEC1B, CLEC9A, CLK3, CNIH3, CNN3, CNOT7,
COL26A1, COQ8B, CRY1, CSPG5, CSTPP1, CTBP1, CTBP2, CTNNBIP1, CXCR4, CYB5B, CYP46A1, CYP51A1, DCTN6, DDAH2, DDX25, DHCR7, DHRS1, DLL1, DLL3, DNAJA1, DNAJB4, DNAJC28, DPYD, DRD2, DRGX,
DTX4, DUSP26, DVL1, DYNLRB2, E2F1, E2F2, EEIG2, EID2B, EIF1B, EIF3F, EIF4E3, EIF4G2, EIF5, EIPR1, EMC10, EMCN, EMILIN2, EML1, ENHO, ENOX2, ENPP6, EPDR1, EPHA3, ESM1, EXOG,
EYA4, EZH2, F2R, FAAP20, FABP5, FABP7, FAHD1, FAM110A, FAM181A, FAM220A, FAM89B, FDFT1, FEZ1, FGFBP3, FGFR3, FILIP1, FJX1, FLVCR1, FMO2, FNDC4, FNDC5, FOXL2, FOXS1, FSD1L, FUBP1,
GADD45G, GALNT16, GALNT18, GAP43, GARIN5A, GCNT4, GHSR, GJA1, GLDC, GLI4, GLT8D1, GMPS, GNAI2, GOLGA7, GPAT4, GPATCH11, GPIHBP1, GPKOW, GPR45, GPSM2, GRIK4, GRK6, GRPEL2, GSX1, GUCA2A,
GULP1, H1-0, HABP4, HACD3, HDAC3, HDAC8, HEPH, HES5, HES6, HEY1, HHIPL1, HMGB1, HMGB3, HMGCR, HMGCS1, HNRNPH3, HNRNPR, HOMER3, HOXC5, HPGDS, HSDL1, HSF2, HSPA4L, HTR2A, ICAM2,
IDH1, IDH2, IDI1, IFT22, IFT81, IGFBPL1, ING1, INIP, IPCEF1, IRF2, IRX3, IRX5, ISOC1, IST1, ITGB8, JAKMIP3, JMJD8, KHDRBS3, KIF21A, KIRREL2, KLC1, KLHDC2, LALBA, LDB2, LFNG,
LHCGR, LHFPL4, LIN52, LMO2, LMO3, LNPK, LRRC27, LRRC36, LRRC4, LRRC46, LRRTM4, LSS, LUM, LYSMD1, MACIR, MAP2K6, ME3, MEIS3, METTL9, MFAP2, MFNG, MFSD2A, MIOS, MMAB, MMGT1,
MMP7, MORN4, MRRF, MSANTD2, MSMO1, MSRA, MTERF2, MTFR1, MTMR6, MUS81, MXD3, MXRA7, MYCN, MZT1, NABP2, NCALD, NCBP1, NDST4, NEDD9, NEK4, NES, NICN1, NICOL1, NKAP, NKIRAS2,
NKX1-2, NNAT, NOS3, NOTCH4, NPDC1, NPPC, NPY1R, NR1H4, NRARP, NREP, NSDHL, NT5C3A, NTAN1, NTN4, NTNG2, NUDT3, NXN, OBI1, OSCP1, OTUB2, OXCT1, PAFAH1B2, PANX1, PAQR4, PARD6G,
PAX3, PAX7, PCBP3, PCDH8, PCDHA12, PCP4, PDCL, PDE1B, PDHA1, PDLIM3, PEA15, PFN2, PHYHIPL, PIP4P2, PLK3, POLB, POLDIP2, POLR3GL, POU3F4, PPDPF, PPP2CA, PRKAR2B, PRMT8, PROM1, PRRX1,
PRTN3, PSME3IP1, PTBP2, PTF1A, PTGR3, PTPRN2, PYCR1, RAB28, RAB31, RAB8B, RABL2B, RANBP6, RASA3, RBM10, RBM20, RBM22, RCOR2, RDX, RFTN2, RGS20, RGS4, RHBDL3, RHOJ, RIPPLY2, RIT2,
RNF11, RNF144A, RNFT2, ROBO4, RORB, RPS6KA6, RRM2B, RTKN, RTN2, RWDD4, S1PR1, SARS1, SAXO6, SC5D, SCG5, SCLT1, SCPPPQ1, SDCBP, SELENOO, SELENOW, SEPHS1, SEPTIN6, SERF1B, SFRP4, SGCB,
SH3BGRL, SH3YL1, SIAH1, SIKE1, SIX6, SKAP2, SLC16A13, SLC18A2, SLC26A7, SLC27A4, SLC37A4, SLC39A14, SLC6A15, SLC7A11, SMARCAD1, SMARCB1, SMARCE1, SMIM19, SMUG1, SNAPC3, SOX3, SPAG9, SPATA31F1, SPATA7, SPG21,
SPMIP2, SPMIP6, SPSB4, SQLE, SREK1IP1, ST7L, STAB1, STARD4, STBD1, STK33, STK39, STMN1, STMN3, SV2B, SWSAP1, SYT2, TBPL1, TCEANC2, TH, THAP12, THTPA, TIE1, TLE5, TLX3, TMC1,
TMED4, TMEM123, TMEM132E, TMEM200C, TMEM204, TMEM267, TMEM74, TMSB10, TMSB4X, TNS1-AS1, TP53I11, TPPP3, TRAPPC5, TRIM36, TRIQK, TSC22D3, TSGA10, TSPAN13, TUBA1A, TUBB, TUBGCP3, TXNL4B, UBE2D1, UBE2I, UBE2J1,
UHRF2, USHBP1, USP3, VAT1L, VENTX, VIM, VIT, VMA21, VMA22, VPS4A, VTA1, VXN, WDR83OS, WNT1, WNT3, WSB1, YAE1, YAF2, ZBTB18, ZDHHC1, ZFAND5, ZFP14, ZFP2, ZFP28, ZIC4,
ZNF180, ZNF2, ZNF22, ZNF32, ZNF606, ZSCAN21
